Organism: Mus musculus (genes given as human orthologs)
Source: ChEA3 benchmark signatures
Content: genes that go up after a single transcription factor is knocked out, knocked down or overexpressed (GEO study)

Genes (226):
ACAA2, ACADM, ACOT1, ADAMTS1, ALDOA, ANXA1, ANXA2, ANXA3, APOE, APPL2, ARL5A, ASPN, ATP1B1, ATP5F1E, ATP6V0C, ATP6V1F, ATP8A1, AVPI1, BCAM, BMP4, BNIP3, BNIP3L, BSG, BTG1, CCN2,
CCNG1, CD24, CD36, CD9, CDH16, CDKN1C, CETN2, CLDN10, CLIC6, CNPY2, COX5B, COX6A1, CSTB, CTSH, CYB5A, DDX3Y, DLK1, DMKN, DPT, DPY30, DSTN, DYNLRB1, DYNLRB2, DYNLT3, ECI1,
EEF1A1, EIF3I, EIF4A2, EMB, ERLN, ERO1A, ESRP1, FDX1, FHL1, FKBP9, FNTA, FOXA1, FXYD3, G0S2, GAPDH, GAS5, GATA6, GPX8, GSTA4, GSTM5, GSTO1, GYG1, H2BC4, HADH, HIGD1C,
HIGD2A, HMGN3, HP, HSP90AA1, ID1, ID2, ID3, IGFBP2, IGFBP5, IL18R1, IL5, IRS1, ISCA1, ITM2B, KLHL9, KPNA2, KRT18, KRT19, LAMP2, LAMTOR5, LAPTM4A, LCN2, LDHA, LMO4, LRRN3,
LTBP3, LYPD2, MAF, MAL2, MALAT1, MAOB, MAP1LC3B, MBNL1, ME1, MEG3, MGP, MGST1, MIEN1, MORF4L2, MPZL2, MRPL24, MRPL32, MRPL39, MT1A, MT2A, MYL7, NAXD, NAXE, NDUFA1, NDUFA13,
NDUFA3, NDUFA7, NDUFB11, NDUFS5, NDUFV3, NEAT1, NPC2, NPM1, NREP, NUPR1, OAT, OGN, PAICS, PAIP2, PEBP1, PGK1, PGRMC1, PHLDA1, PLS3, POF1B, PON1, PON3, PPIC, PPP1R3C, PRDX1,
PTP4A1, PYGB, PYGL, RAI14, RARRES2, RBBP7, RGS2, ROMO1, RPL10, RPL10A, RPL12, RPL13, RPL15, RPL17, RPL18A, RPL23, RPL27A, RPL3, RPL32, RPL34, RPL35A, RPL39, RPL6, RPL7, RPL7A,
RPL9, RPLP0, RPLP1, RPS13, RPS14, RPS15A, RPS23, RPS26, RPS27A, RPS28, RPS29, RPS9, S100A11, S100A6, SAT1, SCGB3A2, SCP2, SDF2, SEC61G, SELENBP1, SELENOP, SEMA3C, SFTPA1, SFTPD, SH3BGRL,
SLC15A2, SLC36A2, SLIT2, SMIM14, SMIM15, SNX17, SPINT2, SPTSSA, SRP14, SRSF5, SWI5, TBCA, TCEAL9, TIMM8B, TMEM176B, TMEM212, TPI1, TPT1, TSC22D1, TST, TVP23B, UGT1A10, UQCRH, VAMP8, WFDC2,
ZFP36L1

Experiment: GATA6 KO MOUSE GSE11165 CREEDSID GENE 1165 UP
